Organism: Homo sapiens
Source: Harmonizome dataset LINCS L1000 CMAP CRISPR Knockout Consensus Signatures
Set type: gene perturbation
Association: gene-gene associations by differential expression of gene A following perturbation of gene B
Measurement: gene expression by L1000 assay

Increased expression (250):
MAP7, TM9SF3, CHEK2, RPS4Y1, CASP2, GLOD4, SYNGR3, CLU, PUF60, NNMT, AKAP7, COQ8A, NID2, ALCAM, AKR7A3, CXCL12, DNAJC12, NPY1R, VCAM1, AKR7A2, SPINK2, APOBEC3B, EIF5A, AGTR1, MAP3K5,
DLK1, NTS, HOXC6, LEPR, LY75, PROM1, HOXB7, FLT3, TFF3, BHLHE41, SPON1, GAS1, NEFH, HBB, PDZK1, ENPP2, SELENOP, DNAJC6, GCA, ZNF652, GUCY2C, NPIPB3, DNAJA3, HELLS, PDGFRL,
RAB40B, RAP1GAP2, VNN1, GLUD1, HNRNPL, MCM6, GNG12, FGFR3, TTC39A, POLG2, KCNJ16, SLC15A2, ESRP1, PLXNC1, AHI1, ADGRG6, CCNB2, CLEC11A, CYP2E1, PEX3, BASP1, ERLIN1, POLE2, PHLDA2, TMEM38B,
ADAM28, SSR3, CA2, ZBTB18, TPD52L1, STEAP1, SLC3A1, KDM5D, OCRL, GINS1, CENPU, CCR7, ERMP1, LACTB2, TPM2, GSTM3, BICC1, HOXB6, MCM5, PHTF2, ME1, RAB29, SNAP25, NR1H3, GNPTAB,
TFF1, PRIM1, UGT2B28, ATP8B4, HHEX, ADD3, ABCA2, CKS1B, DCXR, SLC27A2, QDPR, H2AC25, ADO, TBL1XR1, MYB, MCM2, TRMT2B, SELL, ELF3, PTGER4, ABHD10, BLNK, FANCG, GSS, CALCA,
ALDH1A1, NUP43, GALNT7, PCSK1N, MT1G, R3HDM2, UGT2B15, NIPSNAP2, GPR137B, NUSAP1, EEF1A2, NOTCH2, CFH, IKZF1, PPIP5K2, ACOT7, MT1F, HSD11B1, CDT1, TPK1, FCER1A, OGFOD3, HEPH, TBC1D15, TNKS2,
LYZ, MRPS28, TRAPPC3, TM4SF4, ECI2, EAF2, EPCAM, TUBA1A, DHCR24, NDN, MCM4, IRX5, CRIP1, MAPT, RTN1, SLC17A3, RARRES1, RNF125, TSPAN8, CD36, NLRP2, EIF1AY, AMD1, ACSM3, SPINT2,
C1orf216, NEFM, KCNE4, CDCA4, FANCL, TARP, MT1H, EHHADH, CDC20, LAMP5, ECHS1, ARL6IP1, TSPAN13, CRIP2, FAR2, MSMB, MYCL, GALNT3, SACS, MTCL1, BSCL2, TSPYL1, ARMCX6, ANPEP, UCHL1,
CPS1, SHTN1, LPAR1, HOXB2, PBLD, TSNAX, LSM5, SLC4A4, GCAT, RMND1, ELANE, CTBP2, TENT5C, CCNF, GPAA1, YWHAE, SMARCA2, DNASE1L3, API5, PCK1, SLC37A4, TMEM106B, HLTF, IMPA2, CLMN,
CILP, LXN, EREG, MAP1A, KIF1B, NOTCH2NLA, SHLD2, JAK2, PEX11A, PTPRN2, PEX7, DDX11, LRRC15, HADHA, SLC1A1, CMAHP, TOR3A, TRIM16, CBR3, BIRC5, ADSS2, PHF20, WWOX, IRF4, ATP8B1

Decreased expression (249):
GAPDH, USP7, GNAS, XIC, DNMT3A, S100A2, TIMP3, ZDHHC6, CCL20, CEACAM6, CLEC2B, S100A9, IFI44L, CAV1, FABP4, MECOM, ITGA6, ID3, MIR22HG, EMP2, ROBO1, PODXL, ID1, CEACAM1, CD14,
CUX1, RGCC, MX1, SLPI, SMAD7, GPC3, PTK2, MET, COLEC12, CNN3, ADORA2B, ZC3HAV1, MPPED2, HPGD, TGFBI, ADH1B, AQP3, CDA, S100A8, CNTN1, ARHGEF12, KRT17, ENC1, MAFB, AUTS2,
ADGRL2, SFTPD, IFITM3, NFATC3, GPRC5A, MGP, SEMA3C, SLC6A14, XAF1, SERPINF1, CXADR, ABCA1, STC1, FAM120A, G0S2, FGFBP1, CYP4B1, EMP1, NUAK1, LYPD3, PLS3, LIMCH1, LCN2, PLIN2, LEF1,
ZNF331, IFI44, VSIG4, AP1S2, CDC42EP3, FCGBP, LAMB3, IFITM1, HP, HSD11B2, CD93, POSTN, CRABP2, SERPINA1, CD52, LAMC2, LRRFIP1, SCGB1A1, AKR1C2, AMIGO2, AGAP1, ADGRF5, OAS3, TPSAB1, POU2AF1,
USP47, SERPINB5, BTG3, MX2, TRIM29, FOXO1, ISG15, KLF7, H2BC5, BMP2, AKAP1, CHD7, SERPINA3, GNG11, KRT6A, WASL, VEGFA, KMT5B, MMP7, CSRP2, MKNK2, GPR87, C3, S100P, RBMS1,
LAMP3, HBEGF, ABLIM1, CKAP4, PTGIS, CX3CL1, DYNLL1, SPRY1, IFIT1, USP9X, RELB, IL1RN, NDNF, ASS1, HK2, NPIPA1, HSD17B6, RAB23, UXT, TNFSF10, ST3GAL1, SLCO4A1, LTB, TMEM45A, PKD1P1,
RSAD2, USP34, TMC5, PLTP, TGFB1I1, ALOX5, TCF12, PROS1, CXCL14, ENO2, SLC39A8, CA12, PMEPA1, PLEKHA1, NFKB1, RBFOX2, LPP, PLXNA1, PLAT, CFI, ABCG1, SCD, BRD4, SIK1, SH3BGRL3,
LAMB1, LMO3, CHI3L2, FHL1, PDZD2, PDE4A, SOX4, SLC38A1, COL6A3, CRK, LCP1, ALOX5AP, BTG2, KCNN3, DKK1, SLC35E1, DMBT1, SPRR1B, STAM, MLXIP, ACKR3, MED1, RARRES2, TMEFF1, ZNF91,
SLC35D1, TREM1, CCDC69, SLC7A7, HPSE, TAGLN, ODC1, SNAI2, LCK, LYPD1, RBCK1, AOPEP, AHNAK2, ODAM, PRDX2, RAB5C, HPGDS, INAVA, SERPINA5, CES1, ZNF423, MAN2A1, FOXF2, TFPI2, GFPT2,
FGF2, STK26, TGM2, NSG1, MARK4, OAS1, WNK1, UBE2H, MARCO, CP, MYH11, POLR2D, CST1, NELL2, CHD9, ITPKB, FOLR2, ARHGEF3, N4BP1, GABRE, HMOX1, CCL14, SERPINB8, MAF

Gene list: SLC28A2
solute carrier family 28 (concentrative nucleoside transporter), member 2.  (NCBI Entrez Gene Database, 9153)
Link: https://ncbi.nlm.nih.gov/gene/9153
